Set: CPC006 SKLU1 6H-sirolimus-10.0
Species: Homo sapiens
Database: Enrichr library LINCS L1000 Chem Pert
Set type: genes differentially expressed after treatment with a drug or compound
Resource: https://clue.io/

Up-regulated or higher (79):
ITPR2, GLP2R, BCL6, BTBD2, KIF1B, PNLIPRP2, IGFBP2, SLC5A6, EPS8, CCZ1, IGSF9B, IGFBP1, HBB, ITIH4, IFNAR1, CYTH1, ZSCAN32, KDM4C, COPZ2, RNF34, NR2F6, CCHCR1, IFNGR1, WASHC3, PAGR1,
ARHGAP33, APOC4, RARB, FBXL6, APOE, TBX10, TPI1, CHRNA5, NOSIP, ATP6V0E1, ERG, COPZ1, ACAA2, CACNG5, AFF1, COL1A1, DHRS12, CDT1, TCFL5, MAP4K5, P2RY2, PTK2B, PKIG, PKP3, INF2,
CYP1A2, HEMK1, CACNA1I, NPBWR2, ST3GAL6, ITGB3, CLEC4A, NPRL2, PMPCA, HSPA1L, DDR2, ESR1, IL13RA1, TBXA2R, INVS, LGI1, IFT122, CACNG4, ATRX, PMP22, ADGRE5, ATP2B1, RUVBL1, TAF1D, PNOC,
ACTL7A, PDIA6, TRIM13, KIF5C

Down-regulated or lower (57):
- PRKCI (protein kinase C iota)
- PGGT1B (protein geranylgeranyltransferase type I subunit beta)
- EPAS1 (endothelial PAS domain protein 1)
- LDAH (lipid droplet associated hydrolase)
- RRN3 (RNA polymerase I transcription factor RRN3)
- MZF1 (myeloid zinc finger 1)
- HESX1 (HESX homeobox 1)
- AOX1 (aldehyde oxidase 1)
- RAB31 (RAB31, member RAS oncogene family)
- PPID (peptidylprolyl isomerase D)
- VIPAS39 (VPS33B interacting protein, apical-basolateral polarity regulator, spe-39 homolog)
- APOC1 (apolipoprotein C1)
- NALF2 (NALCN channel auxiliary factor 2)
- TERF2IP (TERF2 interacting protein)
- P4HTM (prolyl 4-hydroxylase, transmembrane)
- DNASE2 (deoxyribonuclease 2, lysosomal)
- BMAL1 (basic helix-loop-helix ARNT like 1)
- ANAPC5 (anaphase promoting complex subunit 5)
- ABCA5 (ATP binding cassette subfamily A member 5)
- BLNK (B cell linker)
- GNB1L (G protein subunit beta 1 like)
- SNTB2 (syntrophin beta 2)
- GAPDH (glyceraldehyde-3-phosphate dehydrogenase)
- ABCG1 (ATP binding cassette subfamily G member 1)
- SPICE1 (spindle and centriole associated protein 1)
- NNT (nicotinamide nucleotide transhydrogenase)
- ATXN1 (ataxin 1)
- BIN3-IT1 (BIN3 intronic transcript 1)
- DHX38 (DEAH-box helicase 38)
- ATP6V0C (ATPase H+ transporting V0 subunit c)
- MIF (macrophage migration inhibitory factor)
- EFCAB11 (EF-hand calcium binding domain 11)
- CRYGC (crystallin gamma C)
- BLOC1S1 (biogenesis of lysosomal organelles complex 1 subunit 1)
- ITGB5 (integrin subunit beta 5)
- CRYGA (crystallin gamma A)
- ABCA6 (ATP binding cassette subfamily A member 6)
- PTMA (prothymosin alpha)
- TMEM109 (transmembrane protein 109)
- CLPP (caseinolytic mitochondrial matrix peptidase proteolytic subunit)
- EIF1AX (eukaryotic translation initiation factor 1A X-linked)
- GPD2 (glycerol-3-phosphate dehydrogenase 2)
- HLA-DMA (major histocompatibility complex, class II, DM alpha)
- GIP (gastric inhibitory polypeptide)
- CALM1 (calmodulin 1)
- RACK1 (receptor for activated C kinase 1)
- EHMT1 (euchromatic histone lysine methyltransferase 1)
- PTPN1 (protein tyrosine phosphatase non-receptor type 1)
- ALDH1A3 (aldehyde dehydrogenase 1 family member A3)
- CCDC92 (coiled-coil domain containing 92)
- SCP2 (sterol carrier protein 2)
- CCL5 (C-C motif chemokine ligand 5)
- PTPN13 (protein tyrosine phosphatase non-receptor type 13)
- UCP3 (uncoupling protein 3)
- CALCRL (calcitonin receptor like receptor)
- RMC1 (regulator of MON1-CCZ1)
- SGF29 (SAGA complex associated factor 29)
